Organism: Homo sapiens
Source: Harmonizome dataset CM4AI KOLF21J CRISPRi Gene Perturbation Atlas
Set type: gene perturbation
Association: gene-gene perturbation associations by differential expression of gene A following perturbation of gene B
Measurement: gene expression by RNA-seq

Increased expression (199):
IGFL3, CLEC19A, KCNJ9, LYVE1, NUDT6, PLXNB3, SLC39A5, SLC9C2, ADGB, NLRP10, UNC13C, OR2B6, DEDD, CELF6, ZEB2, TSGA13, DCAF4L1, SLC35G6, TMEM151A, GPR151, SOX18, MS4A18, TRDN, CRYAA, ITIH2,
HIC1, IL18R1, TDO2, STEAP4, NWD1, NDUFB8, PMCH, GALR3, MYO1G, SGTA, CX3CR1, KYNU, YY2, LGR5, NPIPA8, LRRC61, TREML1, KRT77, TLDC2, SCN2B, OR9H1, PNLIPRP1, STMN4, BDKRB1, MYPN,
XKR3, OR51M1, LY6K, SYT15, ROPN1, TNFRSF11B, SPATS1, SPMIP11, TMEM278, RPS21-DT, H3C14, GARIN5B, GARIN1A, TAFA3, KASH5, SQOR, STARD6, TSPO2, AKR1D1, CCDC17, PRB4, DTHD1, ACTL10, ACTL8, ZNF18,
SLC6A2, SLC6A3, THPO, PEX12, SBSN, S100B, NARS2, SLC12A3, GZMM, HAPLN2, TMCO2, PA2G4, ANXA10, GPR52, GAL3ST3, KLHL41, PRM1, C11orf16, KCNF1, SPATA4, TREH, APOC4, CLEC4D, WNT7B, MAP3K19,
DEFB107B, KCNK9, NIM1K, SOWAHA, OR56A4, EXTL1, AKNAD1, TUBB, CERKL, ACTC1, P2RY13, MS4A8, P2RX2, DEFB135, C1orf105, TYR, NAT2, CDC34, PPP1R27, CXorf58, SMPD3, CCDC170, LRRC25, CLEC1A, TBX1,
UTS2R, CFAP61, SCUBE1, SCNN1B, LRRC3, FCRL6, GSTA1, NUP62, MYF6, TFAP2B, ERAP2, MAPK8IP2, CD8A, GPBAR1, HECW1, TBCEL, MT1H, GH1, LST1, PAGE2B, SYTL4, TGM2, NPR3, ALDH1A1, ZC2HC1B,
NLRP1, GGN, C17orf78, GPRC5A, SLX1A, SGCA, EPX, RORC, HSF4, PAG1, CALML6, CABP7, CYP19A1, FAM25G, DNAJC22, ZGRF1, CTNNA3, ZNF185, TNIP2, ECPAS, DPF1, H2AC4, CARD14, CCDC62, DIPK2A,
LLPH, EPB41, TAPBP, RDH5, PSMC5, DAB2, CDC50B, SNRPC, EIF6, IGDCC3, NIF3L1, SAYSD1, LRRC47, NDUFAF5, GREB1, TSPAN3, POLE4, YEATS4, RPP38, CNNM2, TBK1, S100PBP, OR1F1, PTPN11

Decreased expression (108):
MTRF1L INTS7 NYAP1 GPSM3 SMTNL1 TOPORS HNRNPH3 TRIM34 CCNH AKAP8L ZBTB1 PPEF1 RAC2 PGBD5 DCDC1 SLC22A14 ZCWPW1 CRAT SFXN3 ASCC2 A2ML1 ADAMTS4 RPS6KA5 MMP21 CDK15
APOBEC3G NANOGP8 ELAPOR1 KLK14 POLN TMEM163 PALS2 DHFR2 PYGO1 PFN2 ZNF414 CKS2 EFCAB5 MATN3 BRIX1 CDH18 POU2F2 PEX16 GPATCH2 TMEM138 MYO5B APTX RMP64 CATSPER3 FOXN4
MRPL58 IMPG2 VN1R1 MYO9A TACSTD2 ADGRG1 MGAM TMEM40 HDGFL2 NECTIN3 ASIC3 ITGAM APOBEC3H SMIM47 MC1R DNAAF19 CNTFR LRRTM2 TTC36 FGF8 PSTPIP1 NELL1 PAQR6 BCO1 FCN3
CCDC159 DYDC1 UBQLNL F11 SGCG APIP ITGA10 PAX5 THRSP DSG3 C1orf146 KCNJ4 TCAP PRTN3 BTG4 AP1G1 GDAP1 H2AC8 EMG1 SPATA45 PCDHGB7 MGARP ODR4 XDH OTUD4
FKTN PBXIP1 PRKAA2 CCDC180 THOC3 SLC22A1 LRRC37A CA14

Gene set: MAP3K3
mitogen-activated protein kinase kinase kinase 3. This gene product is a 626-amino acid polypeptide that is 96.5% identical to mouse Mekk3. Its catalytic domain is closely related to those of several other kinases, including mouse Mekk2, tobacco NPK, and yeast Ste11. Northern blot analysis revealed a 4.6-kb transcript that appears to be ubiquitously expressed. This protein directly regulates the stress-activated protein kinase (SAPK) and extracellular signal-regulated protein kinase (ERK) pathways by activating SEK and MEK1/2 respectively; it does not regulate the p38 pathway. In cotransfection assays, it enhanced transcription from a nuclear factor kappa-B (NFKB)-dependent reporter gene, consistent with a role in the SAPK pathway. Alternatively spliced transcript variants encoding distinct isoforms have been observed. [provided by RefSeq, Jul 2008] (NCBI Entrez Gene Database, 4215)
